Gene list: Tomivosertib_A-172
Species: Homo sapiens
Database: Harmonizome dataset Tahoe Therapeutics Tahoe 100M Perturbation Atlas
Description: Tomivosertib perturbation in A-172 cell line (Tahoe Therapeutics)
Set type: drug perturbation
Association: gene-drug perturbation associations by differential expression of gene following drug perturbation
Measurement: gene expression by RNA-seq

Increased expression (100):
- HSP90AB1 (heat shock protein 90 alpha family class B member 1)
- TRIO (trio Rho guanine nucleotide exchange factor)
- AKAP12 (A-kinase anchoring protein 12)
- KCNMA1 (potassium calcium-activated channel subfamily M alpha 1)
- HSP90AA1 (heat shock protein 90 alpha family class A member 1)
- RHOBTB3 (Rho related BTB domain containing 3)
- DST (dystonin)
- SQSTM1 (sequestosome 1)
- HDAC9 (histone deacetylase 9)
- PALM2AKAP2 (PALM2 and AKAP2 fusion)
- DCBLD2 (discoidin, CUB and LCCL domain containing 2)
- HSPA5 (heat shock protein family A (Hsp70) member 5)
- CD44 (CD44 molecule (IN blood group))
- GBE1 (1,4-alpha-glucan branching enzyme 1)
- STAT1 (signal transducer and activator of transcription 1)
- MDM2 (MDM2 proto-oncogene)
- CANX (calnexin)
- RUNX1 (RUNX family transcription factor 1)
- PRRC2C (proline rich coiled-coil 2C)
- SP100 (SP100 nuclear body protein)
- ANKRD11 (ankyrin repeat domain 11)
- HNRNPA2B1 (heterogeneous nuclear ribonucleoprotein A2/B1)
- LDHA (lactate dehydrogenase A)
- CALM2 (calmodulin 2)
- BHLHE40 (basic helix-loop-helix family member e40)
- YWHAG (tyrosine 3-monooxygenase/tryptophan 5-monooxygenase activation protein gamma)
- CENPF (centromere protein F)
- TMSB4X (thymosin beta 4 X-linked)
- SAMD9 (sterile alpha motif domain containing 9)
- PARP14 (poly(ADP-ribose) polymerase family member 14)
- CAVIN1 (caveolae associated protein 1)
- NAV2 (neuron navigator 2)
- NAP1L1 (nucleosome assembly protein 1 like 1)
- YWHAE (tyrosine 3-monooxygenase/tryptophan 5-monooxygenase activation protein epsilon)
- FNDC3B (fibronectin type III domain containing 3B)
- PLOD2 (procollagen-lysine,2-oxoglutarate 5-dioxygenase 2)
- BZW1 (basic leucine zipper and W2 domains 1)
- TPM4 (tropomyosin 4)
- TLE4 (TLE family member 4, transcriptional corepressor)
- GOLGA4 (golgin A4)
- ZBTB20 (zinc finger and BTB domain containing 20)
- HSP90B1 (heat shock protein 90 beta family member 1)
- SPTBN1 (spectrin beta, non-erythrocytic 1)
- MB21D2 (Mab-21 domain containing 2)
- AHNAK2 (AHNAK nucleoprotein 2)
- MBNL2 (muscleblind like splicing regulator 2)
- EIF2AK2 (eukaryotic translation initiation factor 2 alpha kinase 2)
- EGFR (epidermal growth factor receptor)
- CDK6 (cyclin dependent kinase 6)
- GOLGB1 (golgin B1)
- IRF2BP2 (interferon regulatory factor 2 binding protein 2)
- RPS6 (ribosomal protein S6)
- ATP13A3 (ATPase 13A3)
- ZNF292 (zinc finger protein 292)
- EIF3A (eukaryotic translation initiation factor 3 subunit A)
- SEPTIN7 (septin 7)
- HNRNPU (heterogeneous nuclear ribonucleoprotein U)
- KLF6 (KLF transcription factor 6)
- IFI16 (interferon gamma inducible protein 16)
- HSPD1 (heat shock protein family D (Hsp60) member 1)
- PRPF40A (pre-mRNA processing factor 40A)
- EEF2 (eukaryotic translation elongation factor 2)
- CAPN2 (calpain 2)
- RPS3 (ribosomal protein S3)
- GPBP1 (GC-rich promoter binding protein 1)
- HS3ST3A1 (heparan sulfate-glucosamine 3-sulfotransferase 3A1)
- LNPEP (leucyl and cystinyl aminopeptidase)
- LIMA1 (LIM domain and actin binding 1)
- HNRNPH1 (heterogeneous nuclear ribonucleoprotein H1)
- MYOF (myoferlin)
- CEP350 (centrosomal protein 350)
- ABL2 (ABL proto-oncogene 2, non-receptor tyrosine kinase)
- BNIP3L (BCL2 interacting protein 3 like)
- RACK1 (receptor for activated C kinase 1)
- VOPP1 (VOPP1 WW domain binding protein)
- MSANTD3 (Myb/SANT DNA binding domain containing 3)
- SEMA3C (semaphorin 3C)
- NFE2L1 (NFE2 like bZIP transcription factor 1)
- EGLN1 (egl-9 family hypoxia inducible factor 1)
- LOC102724023 (glutamine amidotransferase class 1 domain containing 3B)
- FBXL7 (F-box and leucine rich repeat protein 7)
- CALM1 (calmodulin 1)
- TPR (translocated promoter region, nuclear basket protein)
- ROCK1 (Rho associated coiled-coil containing protein kinase 1)
- ERBIN (erbb2 interacting protein)
- TNFAIP3 (TNF alpha induced protein 3)
- CTNNA1 (catenin alpha 1)
- YWHAZ (tyrosine 3-monooxygenase/tryptophan 5-monooxygenase activation protein zeta)
- STC1 (stanniocalcin 1)
- MCFD2 (multiple coagulation factor deficiency 2, ER cargo receptor complex subunit)
- ITGA2 (integrin subunit alpha 2)
- ANO6 (anoctamin 6)
- ENO1 (enolase 1)
- ANKRD12 (ankyrin repeat domain 12)
- ERC2 (ELKS/RAB6-interacting/CAST family member 2)
- KIF5B (kinesin family member 5B)
- EIF1 (eukaryotic translation initiation factor 1)
- RND3 (Rho family GTPase 3)
- CDC42BPA (CDC42 binding protein kinase alpha)
- RPS2 (ribosomal protein S2)

Decreased expression (100):
- IGFBP3 (insulin like growth factor binding protein 3)
- SPARC (secreted protein acidic and cysteine rich)
- TMSB10 (thymosin beta 10)
- PLAT (plasminogen activator, tissue type)
- ADAMTS6 (ADAM metallopeptidase with thrombospondin type 1 motif 6)
- FN1 (fibronectin 1)
- SERPINE1 (serpin family E member 1)
- VIM (vimentin)
- COL5A1 (collagen type V alpha 1 chain)
- LOX (lysyl oxidase)
- ABI3BP (ABI family member 3 binding protein)
- DIRAS3 (DIRAS family GTPase 3)
- SUCNR1 (succinate receptor 1)
- ZC3HAV1 (zinc finger CCCH-type containing, antiviral 1)
- KCNQ5 (potassium voltage-gated channel subfamily Q member 5)
- HLA-B (major histocompatibility complex, class I, B)
- TAGLN2 (transgelin 2)
- NAV1 (neuron navigator 1)
- PRSS23 (serine protease 23)
- COL8A1 (collagen type VIII alpha 1 chain)
- S100A6 (S100 calcium binding protein A6)
- SEMA5A (semaphorin 5A)
- MT1X (metallothionein 1X)
- DKK1 (dickkopf Wnt signaling pathway inhibitor 1)
- PODXL (podocalyxin like)
- KRT81 (keratin 81)
- CYTH3 (cytohesin 3)
- SORBS2 (sorbin and SH3 domain containing 2)
- SLC38A1 (solute carrier family 38 member 1)
- CALR (calreticulin)
- MT2A (metallothionein 2A)
- LOXL2 (lysyl oxidase like 2)
- MRPS6 (mitochondrial ribosomal protein S6)
- FBN1 (fibrillin 1)
- COL1A2 (collagen type I alpha 2 chain)
- HLA-C (major histocompatibility complex, class I, C)
- CD59 (CD59 molecule (CD59 blood group))
- GAPDH (glyceraldehyde-3-phosphate dehydrogenase)
- MCL1 (MCL1 apoptosis regulator, BCL2 family member)
- S100A4 (S100 calcium binding protein A4)
- THBS2 (thrombospondin 2)
- CD99 (CD99 molecule (Xg blood group))
- OASL (2'-5'-oligoadenylate synthetase like)
- RSAD2 (radical S-adenosyl methionine domain containing 2)
- COL6A1 (collagen type VI alpha 1 chain)
- PHLDA1 (pleckstrin homology like domain family A member 1)
- DKK3 (dickkopf Wnt signaling pathway inhibitor 3)
- COL1A1 (collagen type I alpha 1 chain)
- SP3 (Sp3 transcription factor)
- FLT1 (fms related receptor tyrosine kinase 1)
- IGFBP6 (insulin like growth factor binding protein 6)
- LY6E (lymphocyte antigen 6 family member E)
- PLAUR (plasminogen activator, urokinase receptor)
- WARS1 (tryptophanyl-tRNA synthetase 1)
- NDRG1 (N-myc downstream regulated 1)
- CTSB (cathepsin B)
- RABGEF1 (RAB guanine nucleotide exchange factor 1)
- TPM1 (tropomyosin 1)
- S100A10 (S100 calcium binding protein A10)
- UBC (ubiquitin C)
- IFITM1 (interferon induced transmembrane protein 1)
- CTSD (cathepsin D)
- MAP1B (microtubule associated protein 1B)
- SLC39A11 (solute carrier family 39 member 11)
- MAP4K4 (mitogen-activated protein kinase kinase kinase kinase 4)
- TNS3 (tensin 3)
- FNDC3A (fibronectin type III domain containing 3A)
- TIMP2 (TIMP metallopeptidase inhibitor 2)
- FLNA (filamin A)
- S100A9 (S100 calcium binding protein A9)
- IL7R (interleukin 7 receptor)
- CKAP4 (cytoskeleton associated protein 4)
- RPS6KA2 (ribosomal protein S6 kinase A2)
- ENO2 (enolase 2)
- ITGA5 (integrin subunit alpha 5)
- ZNF207 (zinc finger protein 207)
- PGK1 (phosphoglycerate kinase 1)
- UAP1 (UDP-N-acetylglucosamine pyrophosphorylase 1)
- GFPT1 (glutamine--fructose-6-phosphate transaminase 1)
- ISG15 (ISG15 ubiquitin like modifier)
- AUTS2 (activator of transcription and developmental regulator AUTS2)
- TUBB4B (tubulin beta 4B class IVb)
- MX2 (MX dynamin like GTPase 2)
- TMEM165 (transmembrane protein 165)
- DLG1 (discs large MAGUK scaffold protein 1)
- SH3RF1 (SH3 domain containing ring finger 1)
- P4HA2 (prolyl 4-hydroxylase subunit alpha 2)
- TUBA1C (tubulin alpha 1c)
- GOLGA2 (golgin A2)
- SRPK2 (SRSF protein kinase 2)
- SLC5A3 (solute carrier family 5 member 3)
- DGKG (diacylglycerol kinase gamma)
- MED13L (mediator complex subunit 13L)
- PPDPF (pancreatic progenitor cell differentiation and proliferation factor)
- IFI27 (interferon alpha inducible protein 27)
- SPAG9 (sperm associated antigen 9)
- RNF187 (ring finger protein 187)
- RNF144A (ring finger protein 144A)
- TUBB6 (tubulin beta 6 class V)
- L1CAM (L1 cell adhesion molecule)
